Organism: Homo sapiens
Source: Enrichr library LINCS L1000 Chem Pert
Set type: genes differentially expressed after treatment with a drug or compound
Resource: https://clue.io/

Up-regulated or higher (30):
SPINK2, FOLR1, PHLPP1, SPINK1, DPYSL3, IGF1R, PAN2, PDLIM1, SPTSSA, SLC12A2, ATMIN, DKK1, SPOCK1, BRCA1, PHLDA1, AREG, HOXB7, SRPX, PLS1, PRKACB, EIF5A, MELK, DPT, PDGFRL, RGS2,
ITGA6, HOXA5, VWF, RNF128, DNAJC12

Down-regulated or lower (31):
ANOS1, ARMCX2, CAPN2, CCNG2, CD24, CLDN3, CLIC3, CPM, CYP1B1, DLK1, ELP1, ERBB2, FBP1, FCN1, FRZB, HNMT, KRT7, LGALS2, LOC100505650, LTF, MAPKAPK3, RRAD, SERPINA1, SLPI, TGFBI,
TIMP1, TNFSF10, VDAC1, WNT5A, YTHDF1, ZFAND5

Gene set: LJP009 PC3 24H-KIN001-220-0.37
